finasteride-3641
Homo sapiens, Harmonizome dataset CMAP Signatures of Differentially Expressed Genes for Small Molecules

Set type: small molecule perturbation
Association: gene-small molecule associations by differential expression of gene following small molecule perturbation
Measurement: gene expression by microarray

Increased expression (97):
- PIM2 (Pim-2 proto-oncogene, serine/threonine kinase)
- MAFK (MAF bZIP transcription factor K)
- PTGDS (prostaglandin D2 synthase)
- TNFRSF25 (TNF receptor superfamily member 25)
- S100A8 (S100 calcium binding protein A8)
- S100A7 (S100 calcium binding protein A7)
- SLC11A1 (solute carrier family 11 member 1)
- ASAP3 (ArfGAP with SH3 domain, ankyrin repeat and PH domain 3)
- CTSO (cathepsin O)
- NPR3 (natriuretic peptide receptor 3)
- MUC5AC (mucin 5AC, oligomeric mucus/gel-forming)
- ELOVL2 (ELOVL fatty acid elongase 2)
- KCNAB1 (potassium voltage-gated channel subfamily A regulatory beta subunit 1)
- SFI1 (SFI1 centrin binding protein)
- CA9 (carbonic anhydrase 9)
- HIF3A (hypoxia inducible factor 3 subunit alpha)
- NECAB2 (N-terminal EF-hand calcium binding protein 2)
- MARK4 (microtubule affinity regulating kinase 4)
- KLHL29 (kelch like family member 29)
- KMT2A (lysine methyltransferase 2A)
- ANGPT4 (angiopoietin 4)
- LTC4S (leukotriene C4 synthase)
- SASH3 (SAM and SH3 domain containing 3)
- LAMB4 (laminin subunit beta 4)
- STS (steroid sulfatase)
- PGAP3 (post-GPI attachment to proteins phospholipase 3)
- PPIA (peptidylprolyl isomerase A)
- AMPD1 (adenosine monophosphate deaminase 1)
- CYP3A5 (cytochrome P450 family 3 subfamily A member 5)
- THRB (thyroid hormone receptor beta)
- PLPPR2 (phospholipid phosphatase related 2)
- MRTFA (myocardin related transcription factor A)
- CA4 (carbonic anhydrase 4)
- MTHFR (methylenetetrahydrofolate reductase)
- CYLD (CYLD lysine 63 deubiquitinase)
- PRPS1L1 (phosphoribosyl pyrophosphate synthetase 1 like 1)
- PRKG2 (protein kinase cGMP-dependent 2)
- DNASE1 (deoxyribonuclease 1)
- OBSCN (obscurin, cytoskeletal calmodulin and titin-interacting RhoGEF)
- ENPP1 (ectonucleotide pyrophosphatase/phosphodiesterase 1)
- EPM2A (EPM2A glucan phosphatase, laforin)
- IRF4 (interferon regulatory factor 4)
- IFI44 (interferon induced protein 44)
- CDON (cell adhesion associated, oncogene regulated)
- SRPK2 (SRSF protein kinase 2)
- MOGAT2 (monoacylglycerol O-acyltransferase 2)
- CYP27A1 (cytochrome P450 family 27 subfamily A member 1)
- IFI27 (interferon alpha inducible protein 27)
- TAP2 (transporter 2, ATP binding cassette subfamily B member)
- SLC23A2 (solute carrier family 23 member 2)
- GJA8 (gap junction protein alpha 8)
- C3 (complement C3)
- PRDM1 (PR/SET domain 1)
- IL1RN (interleukin 1 receptor antagonist)
- NEUROD4 (neuronal differentiation 4)
- TRPA1 (transient receptor potential cation channel subfamily A member 1)
- USP2 (ubiquitin specific peptidase 2)
- PTGIS (prostaglandin I2 synthase)
- CACNB1 (calcium voltage-gated channel auxiliary subunit beta 1)
- TBX10 (T-box transcription factor 10)
- NR4A1 (nuclear receptor subfamily 4 group A member 1)
- STAT2 (signal transducer and activator of transcription 2)
- GNA15 (G protein subunit alpha 15)
- CD5 (CD5 molecule)
- ZNF446 (zinc finger protein 446)
- GNAT2 (G protein subunit alpha transducin 2)
- SHANK2 (SH3 and multiple ankyrin repeat domains 2)
- IFI6 (interferon alpha inducible protein 6)
- CASP2 (caspase 2)
- CHRNE (cholinergic receptor nicotinic epsilon subunit)
- HS3ST2 (heparan sulfate-glucosamine 3-sulfotransferase 2)
- NMNAT2 (nicotinamide nucleotide adenylyltransferase 2)
- HR (HR lysine demethylase and nuclear receptor corepressor)
- IGKV1D-13 (immunoglobulin kappa variable 1D-13)
- SPTBN2 (spectrin beta, non-erythrocytic 2)
- KCNS1 (potassium voltage-gated channel modifier subfamily S member 1)
- SLC1A1 (solute carrier family 1 member 1)
- RUNX1 (RUNX family transcription factor 1)
- RAP1GAP (RAP1 GTPase activating protein)
- ING2 (inhibitor of growth family member 2)
- PLAC1 (placenta associated 1)
- ANKRD2 (ankyrin repeat domain 2)
- GABRQ (gamma-aminobutyric acid type A receptor subunit theta)
- ASIC4 (acid sensing ion channel subunit family member 4)
- WSCD1 (WSC domain sialate O sulfotransferase 1)
- CAMKK2 (calcium/calmodulin dependent protein kinase kinase 2)
- SARM1 (sterile alpha and TIR motif containing 1)
- WNT16 (Wnt family member 16)
- COL4A2 (collagen type IV alpha 2 chain)
- PLAAT1 (phospholipase A and acyltransferase 1)
- SGK2 (serum/glucocorticoid regulated kinase 2)
- ATP10B (ATPase phospholipid transporting 10B (putative))
- APBA1 (amyloid beta precursor protein binding family A member 1)
- WNT10B (Wnt family member 10B)
- NFIB (nuclear factor I B)
- KCNN1 (potassium calcium-activated channel subfamily N member 1)
- BIN1 (bridging integrator 1)

Decreased expression (98):
A2M, ADAMTSL3, AHSP, AKR1B1, ANO2, APOBEC1, ATP6V0A4, ATP8B2, AUTS2, BTF3P11, C14orf93, CACNA1H, CALML5, CAMK4, CCDC134, CCNO, CD53, CD83, CEND1, CHRNG, CLGN, COX6A2, CYP1A1, DAGLA, DENND2B,
DLL3, DNMT3A, DOK2, EMID1, ERN2, ETV7, F2RL2, FAM76A, FBXO4, FER, FRMD1, GADD45G, GCNT2, GNG7, GRTP1, HAAO, HLA-DMB, HOXA4, HOXB2, HPN, HROB, HTR1E, IFNA17, IFT22, IL2RB,
INHA, KANSL1L, KCNK2, KLHL25, KLRG1, LSP1, MADCAM1, MAGEA5P, MMP13, MORN1, MRPL41, NCALD, NHERF2, NKX2-8, NME5, NNAT, NPFFR1, NPY4R, NR3C2, PCDHB13, PRPH, RASL11B, REM1, RFPL1S, RNF122,
RNF208, RPL23AP32, SCGB2A2, SERPINF1, SHANK1, SLC2A9, SLC35G2, SLC5A5, SLC7A7, SLPI, SMARCD3, SNCAIP, SND1-IT1, TAB1, TBKBP1, TCTN2, TFDP3, TMEM8B, TNFRSF14, TNFRSF8, TRPM2, TUBA3C, TYRP1
